# Ep300 KD mouse GSE47989 sample 1050

Organism: Mus musculus
Source: Enrichr library Gene Perturbations from GEO
Set type: genes differentially expressed after knockdown, knockout, mutation or overexpression of the named gene
Resource: http://www.ncbi.nlm.nih.gov/geo/

Up-regulated or higher (331):
1810009J06Rik, Abcg2, Abhd4, Acot2, Adam10, Adamdec1, Adgre1, Adgre4, Agr3, Aicda, Akap10, Akr1c12, Akr1c13, Akr1e1, Akt3, Ano1, Apobec1, Arg1, Arhgef5, Arrdc4, Art2a, Art2b, Babam2, BC005685, Bcam,
Bkgd, Bmi1, Bnip3l, Btg2, C1qa, C1qb, C1qc, C1qtnf12, C1qtnf4, C78704, Cacna1h, Camp, Casp1, Casp4, Ccl1, Cd14, Cd27, Cd4, Cd5l, Cd86, Cdkn1b, Cep290, Ces2c, Chil3, Chil4,
Chpt1, Chst1, Ckap4, Clec2i, Clec4n, Clnk, Cma1, Cnn3, Cnot6l, Cpa3, Cpq, Cr1l, Creld2, Csf1r, Csprs, Csta2, Ctsg, Cyp4v3, D17H6S56E-5, D430019H16Rik, Ddit4, Derl3, Dlg3, Dpp4, Dynlt3,
Eaf2, Ear12, Echdc2, Echs1, Eea1, Ehbp1, Elane, Ell2, Enpp5, Epcam, Ephb6, Eps8l1, Fas, Fcer1a, Fcgr2b, Fcna, Ftsj3, Gabarapl1, Gbp6, Rgs16, Ggact, Gjb2, Gkap1, Gm3373, Gm7536,
Gnb5, Gphn, Gpm6b, Gprasp1, Gsta4, Gt(ROSA)26Sor, Gzma, Gzmk, H1f0, H1f4, H2-Q2, H2-T24, Hdgfl3, Hmgn3, Hmox1, Hsd17b11, Ifi44, Ifit1, Ifit3, Ifitm2, Ifitm6, Ift80, Iftap, Igfbp4, Igh-VJ558,
Ighg, Ighg1, Ighg2b, Ighm, Ighv1-72, Igk, Igk-V21, Igkc, Igkv1-117, Igkv12-46, Igkv15-103, Igkv19-93, Igkv4-55, Igkv4-72, Igkv5-39, Igkv6-14, Igkv6-15, Igkv6-20, Igkv6-23, Igkv6-25, Igkv8-30, Iglv1, Iigp1, Ikzf2, Il10,
Il17a, Il2, Il21, Il21r, Insl6, Ints12, Irf6, Itga4, Izumo1r, Jchain, Jun, Kcnj10, Klk7, Klra3, Klra7, Klra8, Klrb1a, Klrb1b, Klrb1c, Klrb1f, Klrc1, Klrk1, Laptm4a, Lcn2, Lef1,
Lilrb4a, LOC100504128, LOC433053, LOC544903, LOC638652, LOC640746, Lta, Ltf, Lyz1, Lyz2, M6pr, Magee1, Max, Mcfd2, Mcpt4, Mcpt8, Mela, Mertk, Mgst1, Mir155, Pfn2, Mpo, Mrc1, Ms4a3, Msn,
N4bp2l1, Naip5, Naip6, Ncr1, Net1, Nfxl1, Ngp, Nhsl1, Ear2, Nt5e, Oas2, Oasl2, Oaz2, Oosp1, Otub1, P4hb, Paip1, Pdia3, Pdia4, Pdzk1ip1, Penk, Phospho2, Phxr4, Pilrb1, Pls3,
Polr3c, Pon3, Prdm5, Prg2, Prkch, Prnp, Prps1, Prtn3, Ptger2, Pycr1, Rab18, Rabgap1l, Ralgapa1, Rapgef6, Rbbp4, Rec8, Reln, Rgs1, Rhob, Rida, Rnf146, Rnf19a, Rpl7-ps8, Rtkn, Rtn4,
Ryr1, Ryr2, S100a8, S100a9, Sash1, Sat1, Scamp1, Scg5, Scin, Sdc1, Sdhaf1, Sel1l, Serinc1, Serpinb6a, Spic, Spp1, Sh3gl3, Sik1, Slc25a24, Slc29a1, Slc40a1, Slfn1, Slfn2, Slpi, Smim48,
Smpdl3a, Sms, Socs1, Sostdc1, Spata6, Spn, Spry1, Spryd7, Ssr3, St7, Stab2, Stambp, Stat2, Stfa3, Supt20, Tbc1d19, Tceal3, Tcrb-J, Tgm2, Tgtp1, Thumpd1, Tlr2, Tm2d1, Tmem218, Tmem242,
Tmem35b, Tmem87a, Tnfaip3, Tnfrsf17, Tnfsf11, Tnfsf13b, Tnfsf8, Tpd52, Tpsb2, Trav12d-1, Trav12d-3, Trim34a, Trim59, Ttc1, Ttc5, Ttc8, Ttn, Txndc5, Txnip, Ube2b, Usf1, Usp15, Vcam1, Wfdc21, Xbp1,
Xlr3b, Ywhaz, Zfp146, Zfp219, Zfp386, Zfp612

Down-regulated or lower (269):
Snx9 Ccl5 Cenpn Bltp2 Rapsn Zbtb32 Bcl9l Tuba3a Itgae Wdr62 Carhsp1 Cdc20 Kif2c Stap2 Nrm Pimreg Cacnb3 Pmm1 Cd19 Atp8a2 Ercc6l Fut7 Tk1 Spag5 Hells
Klra17 Rhoc F2rl3 Chaf1b Plekhf1 Cks2 Mup7 Ccdc102a E2f8 Rad51ap1 Bub1b Slc5a9 Cdc6 Mmp9 Nusap1 Cdc45 Birc5 Gga2 Susd2 Crip1 F630007L15Rik Cxcr6 Cenpt Lpar2 Cbx7
Tpx2 Fen1 Adcy6 Cdc25c Ckap2 Hebp1 Padi2 Slamf7 Tesc Top2a Dctpp1 Klrg1 Ect2 Sytl3 Dnph1 Ripk3 Gpr15lg Ccl22 Nek2 Rcc1l Nav2 Alyref2 Alas2 Gpc1 Lig1
Depdc1a Aspm Ttk Rab6b Pcsk4 Id3 Il4i1b Gm2682 Cenpe Kif11 Stmn1 Gpsm2 Prc1 Apobr Plk4 N4bp1 Hbb-b1 Idi1 Ckb Stil Prmt5 Soat2 S100a6 Rfc5 Adm
Kif4 Tmprss13 Cad Iffo2 Alox8 Zbtb7a Cmtm7 Apoe Ppbp Cep55 Ncaph Ccnb2 Slc16a1 Sh3bp4 Srm Ncapg Galnt2 Cnr2 Myadm Bub1 Racgap1 Pde2a Mxd3 Gins1 Slc28a2
Ttc39c Aurka Gbp2b Cenpk Gna15 Mki67 Niban2 Aurkb Rad54l Pclaf Icos Ncapd2 Cap1 Spib Sgk1 Ccnf Actn2 Fam81a Ccne1 Bcat1 Crabp2 Gem Plk1 Csrp2 Ncapg2
Ly86 Mms22l Pola1 Epop Sec16b Cks1b H2ax Shcbp1 Ankrd33b Gm19980 Emp1 Ubxn11 Cd44 Fzd6 Sidt1 Ccr2 Pstpip2 Cenph Tamalin Slc24a3 Csf2rb2 Pbk Trip13 Ung Cd160
Tcf19 Taf6l Crtc3 Nqo1 Atg9b Chdh S100a4 Il18rap Sesn1 Ca5b Sgo1 Ube2c Pole Chtf18 Tmem97 Hba-a1 Chn2 Qpct Pglyrp1 Tex52 Exo1 Paqr4 Cdkn2b Lgals3 Foxp3
Cdc25b Apobec3 Basp1 Nr1d1 Tuba1c Rrm2 Aqp9 Tacc3 Mis18bp1 Nid2 Havcr2 Melk Gm8096 Pole2 Comp Diaph3 Ccna2 Prim1 Spdl1 Kif20a Snai3 Uhrf1 Timeless Matk Tbx21
Dynlt5 Asf1b Plcb2 Gzmb Gmnn Nuf2 Orc1 Phlpp1 Rcc1 H2ac23 Plxdc1 Anln Sytl2 Kif23 Piwil2 Bco2 Mcm2 Ifitm10 Clu Rad51b Chst2 Cdk1 Cxcl2 Cdca5 Npffr2
Kpna2 Zbtb16 Nhp2 Mcm5 Niban1 Plxnd1 Cenpf Cenpa Rad51 Ccnb1 She Myo1g Haspin Orc6 Lgals1 Kif22 Eme1 Ilf3 Myo1f

Study: GSE47989
